Organism: Homo sapiens
Source: Enrichr library Proteomics Drug Atlas 2023
Set type: proteins whose abundance changes after treatment with a compound
Resource: https://www.nature.com/articles/s41587-022-01539-0

Up-regulated or higher (145):
- ABLIM3 (actin binding LIM protein family member 3)
- ACSL6 (acyl-CoA synthetase long chain family member 6)
- AGTPBP1 (ATP/GTP binding carboxypeptidase 1)
- ALDH1L2 (aldehyde dehydrogenase 1 family member L2)
- ANKEF1 (ankyrin repeat and EF-hand domain containing 1)
- ARL16 (ARF like GTPase 16)
- ARL6IP1 (ARL6 interacting reticulophagy regulator 1)
- ASAP3 (ArfGAP with SH3 domain, ankyrin repeat and PH domain 3)
- ATG4D (autophagy related 4D cysteine peptidase)
- ATXN7L3B (ataxin 7 like 3B)
- AXIN1 (axin 1)
- B4GALT3 (beta-1,4-galactosyltransferase 3)
- B4GALT5 (beta-1,4-galactosyltransferase 5)
- BCORL1 (BCL6 corepressor like 1)
- BEND7 (BEN domain containing 7)
- BTG3 (BTG anti-proliferation factor 3)
- CA8 (carbonic anhydrase 8 (inactive))
- CCND3 (cyclin D3)
- CCP110 (centriolar coiled-coil protein 110)
- CDC25A (cell division cycle 25A)
- CDCA4 (cell division cycle associated 4)
- CDKN3 (cyclin dependent kinase inhibitor 3)
- CEBPA (CCAAT enhancer binding protein alpha)
- CECR2 (CECR2 histone acetyl-lysine reader)
- CELF1 (CUGBP Elav-like family member 1)
- CENPS (centromere protein S)
- CEP290 (centrosomal protein 290)
- CHST15 (carbohydrate sulfotransferase 15)
- CMC1 (C-X9-C motif containing 1)
- COL13A1 (collagen type XIII alpha 1 chain)
- CORO1A (coronin 1A)
- COX16 (cytochrome c oxidase assembly factor COX16)
- CR2 (complement C3d receptor 2)
- CRTC3 (CREB regulated transcription coactivator 3)
- CTTN (cortactin)
- CYP2U1 (cytochrome P450 family 2 subfamily U member 1)
- DCAF10 (DDB1 and CUL4 associated factor 10)
- DCLRE1A (DNA cross-link repair 1A)
- DDN (dendrin)
- DEPDC7 (DEP domain containing 7)
- DESI2 (desumoylating isopeptidase 2)
- DNAAF2 (dynein axonemal assembly factor 2)
- DNMT3B (DNA methyltransferase 3 beta)
- E2F4 (E2F transcription factor 4)
- ENO1 (enolase 1)
- EPC1 (enhancer of polycomb 1)
- ERICH1 (glutamate rich 1)
- EVA1C (eva-1 homolog C)
- FANCC (FA complementation group C)
- FBXW5 (F-box and WD repeat domain containing 5)
- FGF19 (fibroblast growth factor 19)
- FGFR1 (fibroblast growth factor receptor 1)
- FGFR1OP2 (FGFR1 oncogene partner 2)
- FN1 (fibronectin 1)
- GJC1 (gap junction protein gamma 1)
- GLRX (glutaredoxin)
- GSE1 (Gse1 coiled-coil protein)
- HAUS1 (HAUS augmin like complex subunit 1)
- HES1 (hes family bHLH transcription factor 1)
- HINFP (histone H4 transcription factor)
- HIPK1 (homeodomain interacting protein kinase 1)
- HIPK3 (homeodomain interacting protein kinase 3)
- HPS4 (HPS4 biogenesis of lysosomal organelles complex 3 subunit 2)
- ICOSLG (inducible T cell costimulator ligand)
- IFFO2 (intermediate filament family orphan 2)
- IFNAR1 (interferon alpha and beta receptor subunit 1)
- ITGB1 (integrin subunit beta 1)
- ITGB3BP (integrin subunit beta 3 binding protein)
- KLHDC3 (kelch domain containing 3)
- KLHL29 (kelch like family member 29)
- KPTN (kaptin, actin binding protein)
- KRT8 (keratin 8)
- LMX1B (LIM homeobox transcription factor 1 beta)
- LRFN4 (leucine rich repeat and fibronectin type III domain containing 4)
- MBOAT1 (membrane bound glycerophospholipid O-acyltransferase 1)
- MEF2A (myocyte enhancer factor 2A)
- MEX3C (mex-3 RNA binding family member C)
- MLF1 (myeloid leukemia factor 1)
- MLLT6 (MLLT6, PHD finger containing)
- MSH5 (mutS homolog 5)
- MSX1 (msh homeobox 1)
- MZT2B (mitotic spindle organizing protein 2B)
- NCKAP5L (NCK associated protein 5 like)
- NDEL1 (nudE neurodevelopment protein 1 like 1)
- NECTIN3 (nectin cell adhesion molecule 3)
- NFE2L2 (NFE2 like bZIP transcription factor 2)
- NOTCH3 (notch receptor 3)
- NUFIP1 (nuclear FMR1 interacting protein 1)
- ODF2L (outer dense fiber of sperm tails 2 like)
- PANK1 (pantothenate kinase 1)
- POLR2I (RNA polymerase II subunit I)
- PRIMPOL (primase and DNA directed polymerase)
- PSMG4 (proteasome assembly chaperone 4)
- PUS10 (pseudouridine synthase 10)
- PWWP2B (PWWP domain containing 2B)
- RAB27B (RAB27B, member RAS oncogene family)
- RASSF5 (Ras association domain family member 5)
- RBMS1 (RNA binding motif single stranded interacting protein 1)
- RCHY1 (ring finger and CHY zinc finger domain containing 1)
- RGS19 (regulator of G protein signaling 19)
- RND3 (Rho family GTPase 3)
- RTN4RL2 (reticulon 4 receptor like 2)
- RWDD1 (RWD domain containing 1)
- RXYLT1 (ribitol xylosyltransferase 1)
- S100A5 (S100 calcium binding protein A5)
- SELENOT (selenoprotein T)
- SLC22A23 (solute carrier family 22 member 23)
- SLC25A26 (solute carrier family 25 member 26)
- SLC25A29 (solute carrier family 25 member 29)
- SMAD2 (SMAD family member 2)
- SMIM19 (small integral membrane protein 19)
- SOX7 (SRY-box transcription factor 7)
- SPDL1 (spindle apparatus coiled-coil protein 1)
- SPTB (spectrin beta, erythrocytic)
- ST3GAL4 (ST3 beta-galactoside alpha-2,3-sialyltransferase 4)
- STARD4 (StAR related lipid transfer domain containing 4)
- SYK (spleen associated tyrosine kinase)
- SYT17 (synaptotagmin 17)
- TFAP2C (transcription factor AP-2 gamma)
- TFAP4 (transcription factor AP-4)
- TM7SF3 (transmembrane 7 superfamily member 3)
- TMEM131L (transmembrane 131 like)
- TMEM177 (transmembrane protein 177)
- TNKS2 (tankyrase 2)
- TPGS2 (tubulin polyglutamylase complex subunit 2)
- TSLIG1 (tRNA splicing ligase complex subunit 1)
- TSPAN9 (tetraspanin 9)
- TSR3 (TSR3 ribosome maturation factor)
- UNC13A (unc-13 homolog A)
- VAMP3 (vesicle associated membrane protein 3)
- VIM (vimentin)
- XRCC2 (X-ray repair cross complementing 2)
- YAE1 (YAE1 maturation factor of ABCE1)
- ZBTB12 (zinc finger and BTB domain containing 12)
- ZC3HAV1 (zinc finger CCCH-type containing, antiviral 1)
- ZIC2 (Zic family zinc finger 2)
- ZMYND19 (zinc finger MYND-type containing 19)
- ZNF142 (zinc finger protein 142)
- ZNF160 (zinc finger protein 160)
- ZNF395 (zinc finger protein 395)
- ZNF516 (zinc finger protein 516)
- ZNF618 (zinc finger protein 618)
- ZNF652 (zinc finger protein 652)
- ZNF696 (zinc finger protein 696)
- ZNF700 (zinc finger protein 700)

Down-regulated or lower (144):
- TTC9 (tetratricopeptide repeat domain 9)
- ZDHHC9 (zDHHC palmitoyltransferase 9)
- F13A1 (coagulation factor XIII A chain)
- PAQR7 (progestin and adipoQ receptor family member 7)
- FAM3A (FAM3 metabolism regulating signaling molecule A)
- ADIPOR1 (adiponectin receptor 1)
- SIDT2 (SID1 transmembrane family member 2)
- BAZ2B (bromodomain adjacent to zinc finger domain 2B)
- TST (thiosulfate sulfurtransferase)
- ATP9A (ATPase phospholipid transporting 9A)
- ZDHHC23 (zDHHC palmitoyltransferase 23)
- TMEM175 (transmembrane protein 175)
- PECR (peroxisomal trans-2-enoyl-CoA reductase)
- UST (uronyl 2-sulfotransferase)
- BRD7 (bromodomain containing 7)
- CASZ1 (castor zinc finger 1)
- MYH8 (myosin heavy chain 8)
- RNF146 (ring finger protein 146)
- MSN (moesin)
- MLH3 (mutL homolog 3)
- CNOT7 (CCR4-NOT transcription complex subunit 7)
- ZBED8L (ZBED8 like)
- FAM117A (family with sequence similarity 117 member A)
- MTHFR (methylenetetrahydrofolate reductase)
- DTX2 (deltex E3 ubiquitin ligase 2)
- GEM (GTP binding protein overexpressed in skeletal muscle)
- MSLN (mesothelin)
- SEPTIN4 (septin 4)
- RABEP2 (rabaptin, RAB GTPase binding effector protein 2)
- RPL29 (ribosomal protein L29)
- NALCN (sodium leak channel, non-selective)
- PFN2 (profilin 2)
- CDC25B (cell division cycle 25B)
- CDKN1B (cyclin dependent kinase inhibitor 1B)
- ICAM1 (intercellular adhesion molecule 1)
- TRIM38 (tripartite motif containing 38)
- SLC30A6 (solute carrier family 30 member 6)
- SOCS2 (suppressor of cytokine signaling 2)
- SET (SET nuclear proto-oncogene)
- ALPK3 (alpha kinase 3)
- SUMO1 (small ubiquitin like modifier 1)
- EZR (ezrin)
- KLK7 (kallikrein related peptidase 7)
- MYH9 (myosin heavy chain 9)
- CCNE2 (cyclin E2)
- PDIA3 (protein disulfide isomerase family A member 3)
- HLA-F (major histocompatibility complex, class I, F)
- OPTN (optineurin)
- PSMD7 (proteasome 26S subunit, non-ATPase 7)
- MGAT4B (alpha-1,3-mannosyl-glycoprotein 4-beta-N-acetylglucosaminyltransferase B)
- YBX3 (Y-box binding protein 3)
- TMED2 (transmembrane p24 trafficking protein 2)
- TBL1XR1 (TBL1X/Y related 1)
- ZNF729 (zinc finger protein 729)
- VAMP8 (vesicle associated membrane protein 8)
- DNAH9 (dynein axonemal heavy chain 9)
- AARSD1 (alanyl-tRNA synthetase domain containing 1)
- PSMC1 (proteasome 26S subunit, ATPase 1)
- GBA2 (glucosylceramidase beta 2)
- FKBP2 (FKBP prolyl isomerase 2)
- KDELR2 (KDEL endoplasmic reticulum protein retention receptor 2)
- SVIP (small VCP interacting protein)
- TBX3 (T-box transcription factor 3)
- PIP (prolactin induced protein)
- RPL31 (ribosomal protein L31)
- STK16 (serine/threonine kinase 16)
- FOXD2 (forkhead box D2)
- PGPEP1 (pyroglutamyl-peptidase I)
- RPL26 (ribosomal protein L26)
- CKM (creatine kinase, M-type)
- H1-0 (H1.0 linker histone)
- ARG2 (arginase 2)
- XIRP1 (xin actin binding repeat containing 1)
- PCNP (PEST proteolytic signal containing nuclear protein)
- ZBED2 (zinc finger BED-type containing 2)
- SGTB (small glutamine rich tetratricopeptide repeat co-chaperone beta)
- PAFAH1B2 (platelet activating factor acetylhydrolase 1b catalytic subunit 2)
- FJX1 (four-jointed box kinase 1)
- ACTA1 (actin alpha 1, skeletal muscle)
- AGPAT1 (1-acylglycerol-3-phosphate O-acyltransferase 1)
- ZNRD2 (zinc ribbon domain containing 2)
- MOB1B (MOB kinase activator 1B)
- CYBA (cytochrome b-245 alpha chain)
- PEX7 (peroxisomal biogenesis factor 7)
- ATP5IF1 (ATP synthase inhibitory factor subunit 1)
- CES2 (carboxylesterase 2)
- SLC35A5 (solute carrier family 35 member A5)
- DPY19L2 (dpy-19 like 2)
- JPT2 (Jupiter microtubule associated homolog 2)
- SS18 (SS18 subunit of BAF chromatin remodeling complex)
- EPHA4 (EPH receptor A4)
- LRP10 (LDL receptor related protein 10)
- CHRD (chordin)
- HIPK2 (homeodomain interacting protein kinase 2)
- RPL18A (ribosomal protein L18a)
- PABPC1 (poly(A) binding protein cytoplasmic 1)
- DOLK (dolichol kinase)
- GEMIN2 (gem nuclear organelle associated protein 2)
- KIAA1210 (KIAA1210)
- FBLIM1 (filamin binding LIM protein 1)
- TMEM179B (transmembrane protein 179B)
- JAGN1 (jagunal vesicle mediated transporter 1)
- WIPI1 (WD repeat domain, phosphoinositide interacting 1)
- RAB26 (RAB26, member RAS oncogene family)
- SMC1B (structural maintenance of chromosomes 1B)
- BCO2 (beta-carotene oxygenase 2)
- TIMP3 (TIMP metallopeptidase inhibitor 3)
- TRIM68 (tripartite motif containing 68)
- PSMB9 (proteasome 20S subunit beta 9)
- PKM (pyruvate kinase M1/2)
- CLASP1 (cytoplasmic linker associated protein 1)
- SDC1 (syndecan 1)
- RNF187 (ring finger protein 187)
- CCT3 (chaperonin containing TCP1 subunit 3)
- CAV2 (caveolin 2)
- TNFAIP1 (TNF alpha induced protein 1)
- CREB3L2 (cAMP responsive element binding protein 3 like 2)
- MFSD6 (major facilitator superfamily domain containing 6)
- TMEM59 (transmembrane protein 59)
- PCTP (phosphatidylcholine transfer protein)
- TACSTD2 (tumor associated calcium signal transducer 2)
- HEMK1 (HemK methyltransferase 1, mitochondrial release factors N(5)-glutamine)
- ASB8 (ankyrin repeat and SOCS box containing 8)
- LMBR1 (limb development membrane protein 1)
- CEP57 (centrosomal protein 57)
- SDHAF4 (succinate dehydrogenase complex assembly factor 4)
- MYH7B (myosin heavy chain 7B)
- ELFN1 (extracellular leucine rich repeat and fibronectin type III domain containing 1)
- NAXD (NAD(P)HX dehydratase)
- SEC23A (SEC23 homolog A, COPII component)
- LETMD1 (LETM1 domain containing 1)
- FLNA (filamin A)
- MGLL (monoglyceride lipase)
- KCNK1 (potassium two pore domain channel subfamily K member 1)
- RNF4 (ring finger protein 4)
- TTC17 (tetratricopeptide repeat domain 17)
- TIMM10 (translocase of inner mitochondrial membrane 10)
- RHOD (ras homolog family member D)
- ZNF175 (zinc finger protein 175)
- KIF3C (kinesin family member 3C)
- HINT2 (histidine triad nucleotide binding protein 2)
- ABCA7 (ATP binding cassette subfamily A member 7)
- FAM241B (family with sequence similarity 241 member B)
- CD274 (CD274 molecule)

Gene list: Dapiprazole
